Gene set: Mitomycin C-1.7 mg/kg in Saline-Rat-Liver-1d
Species: Rattus norvegicus
Database: Enrichr library DrugMatrix
Set type: genes differentially expressed in rat or human cells and tissues after a compound
Resource: https://ntp.niehs.nih.gov/drugmatrix/

Up-regulated or higher (288):
Nedd4, Sigmar1, Slc10a1, Stat2, Grhpr, Ccl6, Adss2, Asic3, Agl, Ghdc, Popdc2, Galnt2, Gadd45a, Tgoln2, Oas1k, Btg2, Slc25a30, Mgmt, Pemt, Tmem97, Ncln, Mvd, Rps11, Pon1, Katnbl1,
Dnajc3, Cisd3, Arhgap8, Cdh1, Acsl4, Asgr2, Pcmtd2, Mgst1, Gstt3, Faap24, Smpdl3a, Abcb6, Mrps35, Tmem205, Scn4a, Fkbp1a, Cideb, Psma4, G0s2, Hipk2, Apoa5, Fcna, Hadhb, Rnf114, Kmt2b,
Cyp3a23-3a1, Rfc1, Acta2, Acp3, Tpt1, Isg20l1, Gclc, Klkb1, Serpina3m, Ppp1ca, Fabp7, Banf1, Lamtor1, Id2, Glmp, Ang, Cyp3a18, Ephx1, Rps10, Cdipt, Psmc4, Tmem134, Ninj1, Rps3a, Sult2a1,
Pklr, Azgp1, Adh1c, Psmd4, Dapk1, Kcnt1, Nfe2l2, Serping1, Psme4, Nptxr, Psma2, Nrbp2, Icam1, Lgals3bp, Immt, Rpl29, Nlgn2, Acyp1, Proc, Fetub, Jun, Pth2r, Cenpi, Acox2, Npc2,
Sc5d, Wbp1l, Cpt1a, Haao, Puf60, Acy1, Chst10, Rpl12, Akr1a1, Pts, Vegfa, Ddx6, Cmbl, Osgin1, Gda, Rps15, Carhsp1, Abcc6, Atp5mc1, Psmd3, Hmga2, Id3, Foxa3, Phlda3, Apcs,
Gatad2b, Pecr, Ldha, Apoc1, Mat1a, Gsta2, Lrp1, Papss1, Psmb10, Vps51, Nit1, Tst, Cyp4f6, C9h2orf69, Lrpprc, Stmp1, Khk, Ptpa, Acadvl, Tmem150a, Cops9, Psmb3, Farsb, Isyna1, Hpn,
Mtarc1, Creg1, Usp3, Usp38, LOC682398, Pkd2, Pxmp2, Trappc6a, Stt3b, Ppp4r3a, RGD1565157, Bsg, Akap4, Decr1, Cyp2c6, Ibsp, Diaph1, Marchf6, Baz1b, Tnfsf12, Tmem248, Ddx1, Ier2, C1qa, F5,
Capn15, Dlc1, Reep6, Slc7a9, Inhbe, Araf, Sult1e1, Gnb1, Tars1, Pacsin3, LOC100125365, Acaa1b, Fabp1, Eif4a1, RGD1309362, Prkd3, Lgals8, Cp, Cdc50a, Mag, Cyp17a1, Sumo3, Tmpo, LOC302085, Tubb4b,
Adra1b, Aox1, Erp29, P2rx2, Ccl22, Tsku, Fam162a, Mrps5, Nipsnap1, Copz1, Slc34a2, Cdkn1a, Bach1, Acaa2, Ypel3, Asxl1, C13h1orf115, Txn1, Cpeb4, Tpsb2, Hand1, Rab11a, Pcsk7, Sert1, Alb,
Ugdh, Tacr1, Cpb2, Fbxo9, UGT1A6, Hhex, Gstm1, Gsta3, Rps17, Adamtsl4, Anpep, Serpina10, Srrm2, C1qb, Cxxc5, Ppa1, Xylb, Ppp1r3c, Zfp36l1, Tnf, Akr7a3, Rpl6, Mif, Spp2, Nr1h4, Prelid1,
RGD1564906, Rpl39, Slc22a7, Helz2, Wbp2, C3, Cpn1, Brd2, Polr2i, Abhd14b, Gclm, CES5, Cyb5a, Htra1, Slpi, Baat, Apoa1, Glod5, Amfr, Ei24, Mgat3, Sars1, C1qc, Eef2, Ace,
Pabir1, Abcb11, Slc22a1, Psme1, Adra2b, Sdf2l1, Msmo1, Med1, Psmd11, Smad5, Mmp2, Cyp51

Down-regulated or lower (312):
Nit2, Mrps23, Prdx4, Agxt2, Hp, Atp5f1a, Snw1, Sod1, Chchd3, Mrpl28, Btbd1, Furin, Stac3, Arhgef28, Sdf4, LOC120101643, Cyp7a1, Ca3, Rpl10a, Gys2, Cox5a, Marveld1, Gnmt, Pfdn5, Isca2,
Nme2, Abat, Cbr4, Fbxw5, Plbd2, Prdx2, Fbp1, Use1, Urah, Plpbp, Ndufb11, Oaf, Echs1, Npm1, Klf15, Tm9sf2, Sephs2, Sec22b, Ostf1, Dcxr, Cd302, Enpp3, Tbca, Bri3, Hspa5,
Napa, Tm4sf4, Aqp5, Slc25a25, Pgcka1, Snrpel1, Dstn, Arl6ip5, Nnt, Bud31, Ndufv2, Tln2, Insig2, Vkorc1, Tmed2, Rsl1d1, Cpq, Ldhal1, Rab5if, Ccdc167, C4bpb, Srd5a1, Rps19, Selenop, Upb1,
Pccb, Kmo, Atp5mc2, Akr1c14, Mrps7, Atp5pb, Hsd17b2, Rnf130, RT1-Da, Cyp2e1, Canx, Nt5e, Fahd2a, Dgat2, Atp5po, Acads, Naxd, Mgat4b, Zfp354a, Tat, Mrpl30, Raly, Bckdhb, Cbs, Avpr1a,
Aadac, Glul, Mtarc2, Slc19a2, Rarres2, Calm2, Snx3, Perp, Rack1, Tollip, Dhtkd1, Cept1, Hacl1, Hao2, Tmem14c, Polg2, Sdhd, Slc38a4, LOC498277, Uox, Dpyd, Pyroxd2, Park7, Otc, Ankrd46,
Echdc2, Herpud1, Bkgd, Hacd2, Cd1d1, Bzw1, Eif5, Tsen34, Crot, Ugt2b15, Serpina3c, Dpys, Lrpap1, Gls2, Gbe1, Vdac2, Itih4, Tmbim6, Ndufb8, Pcca, Ndfip1, Vmp1, Selenof, Cfap20, Pbld1,
Fads1, Col4a1, Ndufa5, Actr10, Cyp1a2, Ddc, Cyp2c22, Cfi, Depp1, Cyp2a2, Slco1a1, Reln, Fasn, Hnrnpm, Psmd2, Rpl23, Cxcl12, Dnpep, Pah, Gusb, Pitpnb, Mrfap1, Acly, Prph, Comt,
Gpalpp1, Timm10, Map2k5, Acsl1, Mcee, Slc2a2, Cyp2c11, Lamp2, Ethe1, Pfkfb1, Prdx1, Sypl1, Slc37a4, Churc1, Pmpca, Sds, Srsf5, Zfand6, Pacc1, Rbm8a, Pck1, C9, SULT1C1, Enpp2, Rcbtb2,
Bet1, Hspe1, Gtf2h5, Pdcd6ip, Pon2, C2, St3gal6, Fst, Pgrmc1, Tspan12, Slc25a10, Ces1c, Ctsf, Ltap1, Selenoh, Ugp2, Stard10, Ehhadh, Itih3, Pdia4, Serp1, Sec23b, Cdo1, Fads2, Uck1,
Hsbp1, Uxt, Ephx2, Fmo3, Gk, Atp5mc3, Phb2, Washc3, Rps6, Eef1b2, Txndc12, Smim14, Tsc22d1, Qprt, Manf, Psma6, Fah, Rps8, HSD3B, Apoe, Tmem183a, Uqcrh, Tmed9, Ahcy, C1h11orf58,
Mrpl11, Dnase1l3, Cth, Ctsl, Mpc1, Rpsa, Vtn, Hrg, Csrp1, Havcr1, Lmbrd1, Scp2, Adi1, Erlin1, Pdia3, Cisd1, Adtrp, Gjb1, Eif2s2, Col18a1, S100a16, Cox7b, Yipf5, Hsd17b6, RGD1565889,
Bcap31, Aldh3a2, Retsat, Alas2, C18h18orf32, Rnase4, Hmgn1, Sdcbp, Babam2, Dus1l, Exosc4, Mrpl41, Sub1, Sult1a1, Pgap6, Gamt, Rps20, Dnajb9, P4hb, Lamtor2, Atp5f1c, Timm23, Hal, Ybx3, Mtch2,
Tram1, Psmb2, Mrpl15, Nr1i2, Mst1, Dynll2, Ftcd, Pcbp1, Rpl10, Cmpk1, Ndufb5, Slco2b1
